# PABPN1

Organism: Homo sapiens
Source: Harmonizome dataset LINCS L1000 CMAP CRISPR Knockout Consensus Signatures
Set type: gene perturbation
Association: gene-gene associations by differential expression of gene A following perturbation of gene B
Measurement: gene expression by L1000 assay

poly(A) binding protein, nuclear 1. This gene encodes an abundant nuclear protein that binds with high affinity to nascent poly(A) tails. The protein is required for progressive and efficient polymerization of poly(A) tails at the 3' ends of eukaryotic transcripts and controls the size of the poly(A) tail to about 250 nt. At steady-state, this protein is localized in the nucleus whereas a different poly(A) binding protein is localized in the cytoplasm. This gene contains a GCG trinucleotide repeat at the 5' end of the coding region, and expansion of this repeat from the normal 6 copies to 8-13 copies leads to autosomal dominant oculopharyngeal muscular dystrophy (OPMD) disease. Related pseudogenes have been identified on chromosomes 19 and X. Read-through transcription also exists between this gene and the neighboring upstream BCL2-like 2 (BCL2L2) gene. [provided by RefSeq, Dec 2010] (NCBI Entrez Gene Database, 8106)

Increased expression (250):
MEF2C, KRT19, HSPA1A, POSTN, WFDC2, SCGB2A1, DLK1, EGFL6, TPBG, SCGB1D2, CYP4B1, PROM1, TSPYL5, SLIT2, ASRGL1, LTF, MECOM, TPPP3, AUTS2, EPCAM, ARMCX2, MUC16, TLCD3A, ASPN, MFAP5,
GPC3, LRPAP1, MSLN, ACKR3, RGS16, PDGFRL, UCP2, FOLR1, BHLHE41, FGF9, MFAP2, CPE, ZNF423, ARPC1B, SYNE3, AMDHD2, IER5, THBS4, OLFML2B, CD14, MLF1, HSPA6, RGCC, CTSK, NASP,
CCNE1, MEG3, HEBP2, PTN, FUCA1, GPNMB, SPRY1, ANGPT2, LIMCH1, EMP1, CP, F2RL1, RRAGD, EMX2, EGR3, BRD2, GNAS, FIS1, LAMA2, KRT23, TBC1D16, SAMD4A, TNNC1, APOLD1, RGS3,
MAGED2, FAM107A, KLF4, NFKBIE, HLA-DPA1, AZGP1, RBPJ, IL17RB, DPT, RUNX1T1, TNNT1, FGF13, EFNB2, CDCA4, TACSTD2, CX3CL1, SF3B5, VPS37B, PCDH17, PIP, VWF, ADGRG2, A2M, GSN, SH3BP4,
STC1, ACSL1, FMO2, RELB, GAS6, MUC1, KDELR3, MAFB, H2AX, EFNA1, PLPP3, CAPN6, CD34, SOX17, PLXNA1, NEU1, PNMA8A, GLA, CLDN3, RTN2, MAGED1, IDI1, CDH5, COL6A2, TMPRSS4,
SPARCL1, CLDN7, ST6GAL1, THBS2, KIF1A, ADGRA3, GOLGA8A, GRB7, C14orf132, CCN2, LPCAT1, PEG10, SCGB2A2, ASAP2, GBA1LP, GPRC5B, ADGRF5, ZC2HC1A, ZNF331, SEMA6A, GUCY1A1, PFN2, SPATA2L, RBMS1, CLEC3B,
CLEC2B, FDPS, OXA1L, KLF6, NUAK1, SPON1, MICAL1, RNASET2, ZNF395, ANO1, TENM3, NT5E, IL1B, NXN, KLF5, GRK2, PLCG2, PFKFB3, F13A1, FABP4, KCNN3, ADGRL4, SLBP, MYO5C, AKAP12,
HLX, TMSB15A, EZR, LRIG1, HYOU1, ARHGAP29, CD83, RNASE1, ST8SIA4, MGP, KLHL24, CYBA, ARMCX1, MPPED2, SMARCD3, HMGCS1, RYR1, HOOK2, FAM50A, USP13, BLTP2, DAAM2, S100P, RGS5, MET,
EDNRA, MMP9, STAG3, COL15A1, PLXDC1, WFS1, LTBP2, TMEM47, WDR19, CXCL8, PELI1, LIMK2, ARHGEF40, GAS7, OSR2, CSNK1E, NCAM1, SHC1, PNN, SIRPA, SLC12A7, PCOLCE, CD63, NUPR1, GRB14,
STUB1, CSRP2, CTBP2, INHBB, SFRP1, LMO2, FARP1, OGN, FILIP1L, ACTA2, ITIH5, RTL8C, CD74, PPIF, IFT57, MAD1L1, RAMP1, COLEC12, CYRIA, PLEKHB1, NFATC1, ZNF165, ADCY2, PCNA, ZIC1

Decreased expression (250):
LGALS13, GATM, DNAJA3, AMIGO2, SRC, HBD, TFPI, PRKCA, TRIM14, FCER1A, AKR1B10, CPS1, IL7R, NAT1, JCHAIN, DNAJC12, SIRT3, IGFBP2, ITK, NIBAN1, RIOK3, EIF1AY, CD3E, RB1, AXL,
CD2, PCK2, CXCL11, SORD, DIPK1A, IKBKE, CAMK2N1, CASP8, COL4A6, SLC16A1, AK4, KAT2B, CXCL13, SLC27A2, PSPH, CXCL10, BST2, MAT2B, AKAP7, PPM1B, DUOX2, SERPINE2, CTH, DLEU1, NPR3,
DMAC2L, KYNU, ALCAM, S100A7, P3H2, ACE2, PRKACB, CEACAM5, FABP1, HSD17B6, NELL2, CD3D, PPBP, NUSAP1, ATP10B, EIF5, DNAJC6, LBH, C9orf78, LITAF, PRF1, ADM, ADI1, PSTPIP2, MOCOS,
SLC25A37, DNASE1L3, SPOP, GUSBP3, CTSW, CD247, CDK8, ACSM3, GCLC, ITPRID2, KLHDC8A, WNT5A, GZMA, PBLD, APOBEC3G, MEAF6, GZMB, SELL, NVL, AQP3, DDI2, KYAT3, LARS1, BPGM, IDO1,
DENND1B, MZB1, DOCK10, LEF1, BHMT, CLPX, H2AC6, IL18, LRIF1, EIF4E, CCP110, TSPAN31, IFI44L, SLC4A1, MTARC2, PAQR3, AHSP, OASL, SLC17A1, HNRNPH1, ZBTB35, CYP3A5, TMA16, GPR171, MSL2,
PDGFC, TCF7, CHPT1, GNAQ, MALL, ALDOB, BACH1, NEDD4, KLRB1, SRGN, BCL2L14, STAT4, TFR2, TRAT1, TLE4, DCXR, KLK13, TPM2, CREG1, PDCD4, GATA6, GZMK, RSAD2, IL2RG, ZNF518A,
PAH, TMEM38B, PRMT3, KDM5D, ABHD18, NOC3L, SLCO1B3, ACADSB, MRPL58, KLK12, CYP2C9, MMP12, RUBCNL, HSD11B1, SLC3A1, CD8A, RHOT1, FBXW2, TAL1, VWA8, RAP1GDS1, TARP, NUCKS1, HERC6, TMEM158,
DPYD, IGFBP1, CCL5, NTS, ALDH5A1, ABCC3, ZCCHC10, KRCC1, SP140L, DCUN1D1, PCTP, PSAT1, OGT, SFXN1, RNF11, CPA4, ZNF175, SALL1, NUP160, INTS7, MPHOSPH9, YARS1, ZNF652, CPA3, CBR4,
TSC22D1, TGFB1I1, APOL6, SLC35A3, SSBP3, XK, H1-0, FBXO3, CNOT8, WFDC1, G6PC1, SLC22A4, CAPZA1, SET, DECR2, CRCT1, CYP3A4, EPB42, DMD, TNFAIP8, GPM6A, TSNAX, OPN3, RMI1, RPS4Y1,
STRN3, SPAG16, PTP4A2, ALDH3A1, OLR1, ZNF189, ADA, RWDD3, KCTD3, GUCY2C, ACP3, CHN2, SPOCK1, NEIL3, BEX3, IDH3A, PSG5, ICE2, CD1E, CRIPT, NPIPB3, ASF1A, XPO7, PRKCQ, MACROH2A2

Link: https://ncbi.nlm.nih.gov/gene/8106
